Organism: Homo sapiens
Source: Enrichr library Ligand Perturbations from GEO
Set type: genes differentially expressed after treatment with a ligand
Resource: http://www.ncbi.nlm.nih.gov/geo/

Up-regulated or higher (308):
RBM24 MRPL14 PSMD14 MANF HSPB1 NPY1R CCT4 TRMT112 CCT7 CDK2AP1 PRPF4 STARD10 SERF2 CMC2 TPBG SRM LYSMD2 TPX2 MAPK6 EIF6 DDX21 ALYREF MRPS23 TUBB PRMT5
NDUFA13 HIF1A PRSS23 MRPL3 FBL COA4 ZWILCH KPNA2 PBK PSMD8 RAN OSTC KRT18 NUP107 TCN1 RAB31 PGR PKM HSPA8 PDIA6 NDUFB10 PRELID1 TIMM10 HSPA5 PTGES3
SNRNP25 LDHA MT2A BOLA2 PNPT1 GRPEL1 TPD52L1 TUBB6 SF3B5 NOP10 ATP5MC1 CXXC5 PPIF DANCR EGR3 SLC25A5 SFN PTTG1 TFRC DHCR7 BLVRB TXNL4A CCT5 GDI2 GTF3A
MARCKSL1 H3-3B DRG1 AHCY TMEM147 CYCS RPS17 ABCE1 SETP4 CCDC47 NOLC1 PSMB5 MREG ATP5MC3 EIF4H PRMT1 XRCC5 EIF3D COPS9 MRPL27 NUDT5 TKT PFDN2 ARL6IP1 VDAC1
IGFBP4 CDK1 HSPB8 SYTL5 GREB1 RUMY4 MRPL36 SNHG1 SRSF2 PEG10 KRT8 NOP58 RNASEH2A RRM2 KIF20A CANX CKS1B TCERG1 GCSHP5 CEBPB S100A9 SERPINA3 EIF3I HNRNPA1P10 DDX39A
MRPL37 NPM3 BRIP1 CYC1 RUVBL1 GCH1 NDUFB9 CDKN3 SMIM15 SELENOT CCT2 LINC00052 MEST MRPS17 GLA PKIB TFAP2C UQCRH AMD1 RPL19 AIMP2 NHP2 MAD2L1 UBE2M TUBB2A
POP5 BOLA3 SELENOS UBL3 HSP90B1 PA2G4 RRS1 NAA20 SLC3A2 PRDX1 HSPE1 KRT19 LOC100506847 SSB DKC1 HNRNPAB DCTPP1 HAT1 TUBB3 AHSA1 TUBB4B UFD1 SLIRP MIF ETF1
TSKU ABAT NOL11 ADRM1 TOMM6 POLR3K CCNB1 DHRS2 UBE2C PRDX6 MT1X JTB CIAO2B YBX1 NME1 RACGAP1 RPL17 CCT6A CTSD POLR2G IARS1 TRIM28 VDAC2 RPS26 TAF9
ATP5F1B AMIGO2 C2orf69 SLC26A2 UBE2S SLC7A5 MRPL15 RET RPL22L1 ATP1B3 FAU ARMCX6 ISCU TOMM5 CKS2 UXT NRIP1 RARS1 CRELD2 SEC61G PNP IMP4 MT-ND2 EIF3CL ASS1
TMEM64 NDUFS5 PSMC1 UBE2T PPM1K PSMB3 PTP4A1 CELSR2 PLP2 RAD51C TUBA1A SEC13 TUBA1B STIP1 FABP5 NPM1 NSA2 PHB1 SNRPG HSP90AB1 MRPL16 NACA PSMD12 ILF2 PSMA6
RPF2 EIF4A1 RANBP1 EMG1 RAB5IF CA12 CHCHD10 TFF1 SLC38A2 GLO1 HSPA4 SNRPD3 MRPS24 PRC1 KARS1 HSPH1 PHB2 RPS15 CS GEMIN5 PPIB KNSTRN PSMB7 NDUFS3 C1QBP
EIF5 NDUFAF2 CCT3 SNHG16 SIAH2 SNRPB ATP5PB SACK1D TYMS TOP1 NME1-NME2 PSMB6 PSMC3 S100A7 CDC20 DYNLT3 DNAJA1 SUSD3 SNRPD2 PAICS SNRPF CACYBP NHERF1 BANF1 THAP12
RPL8 HSP90AA1 EIF1 CCT8 TUBA1C FKBP4 FDFT1 ATP5MK

Down-regulated or lower (292):
GTF2IP1 CSTA CSDE1 RPS27 LCN2 H2AC18 TPT1 FXYD3 DECR1 PSME1 NDUFB1 TCEAL1 NBPF15 C17orf58 EFNA1 ACTG1 GOLM2 PLK2 SMIM14 QARS ATP6V0D1 SELENBP1 CCNI FBP1 BASP1
SAT1 EEF2 TACSTD2 RPS8 PMP22 CDC50A ITM2B VMP1 HMGN3 DHCR24 RPL37A CD24 WWP1 PABPC3 SOCS2 RPS13 ID1 RLIM ACTB RPS18 CD164 GPD1L LXN SERINC1 EPB41L4A-AS1
RXRA GSTM3 CDKN1B IFITM1 NIPSNAP2 HILPDA ATP1B1 SLC35A1 SUMO1 NBPF10 DCTN3 TMBIM4 COXFA4 ZNF217 REEP5 DBI ATIC SRP9 CLU PPP3CA TXNRD1 MAL2 S100A16 HEBP1 H1-2
TSPYL4 SUMF1 MMADHC MLPH EEIG2 DPM1 ASAH1 SGMS1 SLC12A2 IFITM3 ZFP36L2 CTSA DCPH1 IRF2BPL SLC38A1 BZW1 CCNG2 C12orf57 TSPAN13 NMD3 MT-CO3 UBP1 KLHDC2 KIAA1191 GATA3
LYPLA1 RPLP1 ITGAV ADM PRKAR1A IER5 RNF11 AGR2 TM9SF2 BAG3 BCAS3 EPS8 ANK3 RAB1A MANSC1 RFX5 TCEAL4 CAPNS1 TXNIP NPTN RPL31 MYL12B MB TRIM37 RPS3A
TUFT1 WASHC3 DHX40 ATP6V1A MT-CO2 DKK1 B2M USP32P2 TMEM106C OSBPL9 SYTL2 DTX3L MAP1LC3B CCNG1 TMEM205 PLEKHF2 EIF4A2 ATP5F1E APPBP2 SNHG19 TM7SF2 KYNU TMSB10 SH3BGRL CDH1
CIB1 HACD3 CERS2 SDCBP MT-ND3 RPL26 MORF4L1 CD63 YPEL5 CHMP5 LRP11 FOXA1 DDR1 CDH3 PPIC HLA-C DSP MORF4 TMSB4X MRFAP1L1 MIR21 SGCG GNG10 MYO6 RFTN1
ERP29 RAB27B PNRC1 HMGN1 RAB6A UBE2L6 EEF1A2 NCOA4 ATP9A CD99 ACTR3 LOC100129361 DSTN TMBIM6 ANXA2P2 RAB10 SUMO2 ISG15 H2AC6 SCP2 GOLPH3 HLA-A MYL12A GPR160 ID2
MRPL33 H1-0 GRN RPS25 S100A11 TOP2B PPT1 RPL5 GRB14 BAMBI COMT ADIPOR2 ANXA2 SH3YL1 TMEM59 TSTD1 H2BC21 RPL6 BEX3 WSB2 LITAF S100P CKMT1A ETFA PPP1R3C
ZG16B PRDX5 LINC01003 IFI30 CD9 NCOA3 RBL2 STOM RMI2 NBPF14 RPL7A GPRC5A NR3C1 RPLP0 ISOC1 HACD1 H3C10 DDIT4 PRMT6 ACSL3 COX7A2 MGST1 GABARAP UBC PSAP
NQO1 ARLN HADHB HMGN2 RPL39 PIK3R3 FTH1P5 ADIRF ID3 ENO1 CREG1 IRF9 SMAP1 H2BC5 PEBP1 YWHAZ RMND1 SELENOP ABHD17C BTG1 GABARAPL2 ECH1 HMCN1 S100A10 LRATD2
NME7 DCAF6 VAMP8 IFIT1 IDH2 FAM174A TMEM150C EEF1A1 TCEAL3 MYO1B IER2 MOAP1 ARNT2 EPCAM LDOC1 DNAJC1 NTN4

Gene set: estradiol_human_estrogen receptor (ER)-positive MCF7 breast cancer cells_GDS3217_ligand:40
Study: GDS3217
